Gene set: CB-15-RU50_0.01uM
Species: Homo sapiens
Database: Harmonizome dataset NIBR DRUG-seq U2OS MoA Box Gene Expression Profiles
Description: Dose=0.01uM, 2-[4-(2-{[5-(4-Chlorophenyl)-2-furoyl]amino}ethyl)phenoxy]-2-methylpropanoic acid (Novartis, 1208294)
Link: https://pubchem.ncbi.nlm.nih.gov/compound/1208294
Set type: drug perturbation
Association: gene-drug perturbation associations by differential expression of gene following drug perturbation
Measurement: gene expression by RNA-seq

Increased expression (52):
RPS15, RPS9, RHOG, APRT, SSR4, NCAPD2, NDUFA11, COX8A, PHPT1, RPL37A, ROMO1, BATF, ZNF740, CDCA4, CST3, YIF1A, LSM7, SENP1, CDC20, AXL, SSNA1, MFAP2, TIMP1, SEC61A1, AP2S1,
HYAL2, RPS5, PLEC, TRAPPC1, HSD17B10, ERGIC3, COX5B, M6PR, ARL2, NDUFA13, EIF5AL1, BOK, SNRPB, CCND3, SCAND1, FAU, RPL15, PEX14, RPL28, NCLN, GSTP1, LGALS1, VPS28, KLHDC3, HMGA1,
SNRPA, FBXL15

Decreased expression (45):
- TAF7 (TATA-box binding protein associated factor 7)
- XPO1 (exportin 1)
- EIF3I (eukaryotic translation initiation factor 3 subunit I)
- ACTG1 (actin gamma 1)
- MAGEA12 (MAGE family member A12)
- FAM171A1 (family with sequence similarity 171 member A1)
- METAP2 (methionyl aminopeptidase 2)
- CDK4 (cyclin dependent kinase 4)
- GPX1 (glutathione peroxidase 1)
- CYFIP1 (cytoplasmic FMR1 interacting protein 1)
- RPL11 (ribosomal protein L11)
- STMN1 (stathmin 1)
- PTGES3 (prostaglandin E synthase 3)
- DESI2 (desumoylating isopeptidase 2)
- MELK (maternal embryonic leucine zipper kinase)
- PCBP1 (poly(rC) binding protein 1)
- HOXC6 (homeobox C6)
- PRAME (PRAME nuclear receptor transcriptional regulator)
- ILF2 (interleukin enhancer binding factor 2)
- NUDT15 (nudix hydrolase 15)
- MAPK14 (mitogen-activated protein kinase 14)
- SRSF6 (serine and arginine rich splicing factor 6)
- HNRNPAB (heterogeneous nuclear ribonucleoprotein A/B)
- MRPS23 (mitochondrial ribosomal protein S23)
- RPL36AL (ribosomal protein L36a like)
- AKT3 (AKT serine/threonine kinase 3)
- GOLGA4 (golgin A4)
- MAGEA4 (MAGE family member A4)
- CCT6A (chaperonin containing TCP1 subunit 6A)
- TXNL4A (thioredoxin like 4A)
- SMAD7 (SMAD family member 7)
- OCIAD1 (OCIA domain containing 1)
- TFDP1 (transcription factor Dp-1)
- RPL5 (ribosomal protein L5)
- BOD1 (biorientation of chromosomes in cell division 1)
- KRT34 (keratin 34)
- NUAK1 (NUAK family kinase 1)
- RAB1A (RAB1A, member RAS oncogene family)
- DYNLL1 (dynein light chain LC8-type 1)
- PODXL (podocalyxin like)
- CRELD2 (CRELD disulfide isomerase 2)
- PURB (purine rich element binding protein B)
- PGK1 (phosphoglycerate kinase 1)
- AKR1B1 (aldo-keto reductase family 1 member B)
- ANO8 (anoctamin 8)
